Organism: Mus musculus
Source: Enrichr library Gene Perturbations from GEO
Set type: genes differentially expressed after knockdown, knockout, mutation or overexpression of the named gene
Resource: http://www.ncbi.nlm.nih.gov/geo/

Up-regulated or higher (349):
Lratd1, Tenm4, Ehhadh, Syce2, Pfkp, Gsdma, Slfn10, Slc7a7, Matn2, Il13ra1, Fbxw24, Gpm6a, Ltf, Tmem178, Ccdc146, Ivd, Angptl8, Crip1, Adora2b, Pde8b, St3gal5, Cntn3, Chst9, Slc40a1, Krt85,
Slc6a20a, Sugct, Pfkfb4, Ppp2r2b, Iigp1, Rbp1, Aass, Aif1, Tnip1, Ctss, Rap2b, Fam163a, Ifi205, Kcnk10, Rbmy, Saa1, Atp8a1, Hsd11b1, Thbd, Rsph9, Apold1, Dpys, Mtmr10, Rps6ka5, Sprr1a,
6030451C04Rik, Apob, Trim15, Spp1, Prune2, Vwa5a, Mctp1, Sox11, Clec1b, Avpi1, 6330563C09Rik, 9430069I07Rik, Synpr, Aicda, B3galt5, Il1rn, BC028471, Adgrg6, Pdpn, Cks1b, Sycp3, Gm266, Gdf3, D230038C21, Hilpda,
St14, Hamp, Ca13, Wnt5b, Serpina3g, Serinc5, Cxcl2, Sftpd, Kirrel3, Plau, C3, Hsd3b7, Abtb2, Tmem40, Lonrf3, Ttyh1, Spaca1, Rab3c, Cxcl3, 1110002E22Rik, Gm15577, Kl, Fbxw18, 5330439B14Rik, Dipk1a,
Plet1, Cldn2, Fga, Vgll4, Saa3, Gpc6, Id4, Tph1, Tifa, Catspere2, Gadd45b, Ifi202b, Osbpl6, Gm3373, Map7d2, Acod1, Tmem117, Rnf150, Gad2, Ifi203, Mndal, Washc5, Zdhhc22, 6430537K16Rik, Adgrf5,
Palld, Apol9b, Dnah8, Rgs1, Enox1, Crispld2, Cxcl11, Myo3a, Rph3a, Efna5, Ifit3, Soat1, Antxr1, Fbln7, Lgmn, 3222402N08Rik, Cradd, Gm11992, 4921525O09Rik, Oat, Spic, Abca8b, Csf2rb, Gm14133, Gbp10,
Neb, Fmo1, Kcne4, C030014A21Rik, Cxcl5, Gbp8, Dapp1, Sntg2, Ptger3, H2-Q7, Grem2, C530014P21Rik, BC023105, Cym, Platr4, Wipf1, Il33, Slc39a11, Hcn1, 4833403J16Rik, Gbp6, Fzd4, Tgtp1, Cftr, Igsf5,
C2, Serpina3n, Sytl3, Gpd1l, Ppm1e, Cldn8, Rasl11b, Ifi44l, Fgl2, 4930550C14Rik, Cthrc1, Gdpd3, Mfap3l, Mterf2, Gem, Ahnak, Srbd1, Acvr1c, Mal2, Cttnbp2, 5730420D15Rik, Fibin, Morc1, Nebl, B230208B08Rik,
Slc26a4, Medag, F8, Adgrf1, Dct, 3110005L21Rik, Elavl2, Elmo1, Slc10a4-ps, Calhm6, Prl3d2, Adm, Gla, Apobec1, Rerg, Gm2897, Oasl1, Ccl11, Sat1, Il1rap, Bhlhe40, Clec12b, Sh2d4b, Prr5l, Tph2,
Ccl3, Ifit1bl1, Adm2, Stom, Adarb2, Oasl2, Tnfaip8, Bcat1, Gm15821, Tpd52l1, Fbxw13, C1qc, Pros1, Aldh9a1, Plppr5, Ms4a6b, Svil, Rdh9, Hoatz, Cpxm2, Cblc, Pde7b, Pcdhac1, Kcnk9, Zc3h12d,
Igfbp3, Tmem255a, Tmem169, Panx1, Brinp1, Gbp2b, Pla2g7, Fcgr3, Lrch2, Epb41l4a, Tbc1d9, Ifi27l2a, Lcp1, Lcn2, Gpr26, Rsad2, Vnn3, Nup93, 9230109A22Rik, Slc2a13, Ptger4, Ak4, Trim30a, Fgfr2, Atp11c,
Cdh17, Syt10, Lrrtm2, Scn9a, P2ry14, Nacc2, Igfals, Enpp2, Penk, Slc6a8, Wipi1, Serpina3i, Cxcl10, Prkar2b, Plac8, Grhl1, Tnfrsf11b, Cep85, Ovol2, 2810025M15Rik, B3galnt1, Mrc1, Lrrc8c, Entpd2, Itga6,
Tnfrsf9, Cyp4f16, Hcar2, Acsf2, Krtap13-1, Mapk4, Hopx, Slc41a2, Pstpip2, Gmppb, Ifit2, Tmem207, Socs2, Derl3, Ca5b, A330033J07Rik, Krtap14, Zcchc12, Lacc1, Icam1, Ifi211, Ca8, B3galt1, 9130022E09, Xdh,
Retreg1, Insl6, Gfra3, Usp18, Slc23a4, Gatm, Rasgrp1, Cp, Nudt10, H2bc18, H2bc6, Kcnj5, Casp1, Scnn1g, Tmem47, Mcfd2, Aqp4, Ugt1a10, Kcna2, Crybb3, 1700102J08Rik, Slc31a1, Il6, Cish

Down-regulated or lower (251):
1110014L15Rik, 1110035E04Rik, 1110059G02Rik, 1700129O19Rik, 1810009J06Rik, 2810004I08Rik, 2900093K20Rik, 4833439F03Rik, 4930577N17Rik, 4931430N09Rik, 5530401A14Rik, 5830454E08Rik, 6330419E04Rik, 6530403G13Rik, 6720477C19Rik, 9430021M05Rik, 9430047L24Rik, A130006I12Rik, AA516738, Aard, Adam32, Adgrb3, Adh1, Adora1, AI594671,
Amy1, Amy2a4, Anpep, Anxa3, Apof, Arg1, Arhgap36, Tat, AU014876, AU021001, B230112I24Rik, BC020402, BC025920, Blnk, C130078N14, Ca10, Cabp7, Cadm1, Cpb1, Cbln4, Cbs, Ccl27al, Ccl27b, Ccn2, Cdh22,
Cel, Cela1, Cela2a, Cela3a, Cela3b, Chd5, Chic2, Cldn11, Cldn4, Cldn6, Clps, Clu, Cntn1, Cntnap2, Col27a1, Cpa1, Cpa2, Cracdl, Csmd2, Ctf1, Ctrb1, Ctrc, Ctrl, Cuzd1, D230040J21Rik,
D630004N19Rik, Dact1, Dapl1, Degs2, Dmbt1, Dusp4, Edn3, Egr1, Emid1, Erp27, Etv1, Fap, Fev, Ffar4, Fgf12, Fgf2, Fhod3, Fndc10, Fras1, Frzb, Fxyd3, Fxyd6, Gc, Gcgr, Gcnt1,
Rgs16, Ghsr, Gjb2, Gm10308, Gm12669, Gm13238, Gm13648, Gm19544, GM19913, Gm8273, Gm9958, Gp2, Gpd2, Gria2, Gsta4, Gstm2, H1f4, H2ac23, H2bc21, Hapln1, Hba-a2, Hcar1, Hdac6, Hhex, Hspa12b,
Hspb1, Hspb8, Ifitm2, Igf2, Ing2, Insrr, Itgb8, Itih4, Itpr3, Jup, Kcnh1, Kcnj12, Kcnk16, Kctd15, Khk, Klf15, Klhl13, Klk1, Klk1b4, Klk1b5, Klk1b9, Krt10, Krt19, Lancl3, Ldlrad3,
Lingo3, Lix1l, LOC100040377, LOC102633530, LOC552911, Loxl2, Lrp4, Lrp5, Mansc1, Mboat1, Mettl5os, Mgam, Mgp, Mlph, Mlxipl, Msln, Mtss2, Mybph, Myo15b, Naaladl1, Necab2, Neurl1b, Nid2, Nnat, Npas3,
Nt5dc2, Nynrin, Pappa2, Pcdhb9, Pcp4, Pcsk9, Pdia2, Pdyn, Pla2g1b, Plcxd3, Pnlip, Pnliprp1, Pnliprp2, Prom1, Prss1, Prss2, Prss3, Prss3b, Ptf1a, Ptprt, Qpct, Rab37, Rab6b, Reg1, Reg2,
Reg3a, Reg3b, Reg3d, Reg3g, Rhox4e, Rnase1, Rorc, S100a4, S100a6, Scn1b, Sgcd, Shisa2, Slc12a7, Slc26a1, Slc28a2, Slc30a8, Slc38a5, Slc4a5, Slc6a17, Slc7a2, Slco1a6, Smoc1, Snhg3, Sowaha, Spag1,
Spink1, Spock1, Spsb4, St6galnac6, Sycn, T2, Tex15, Tff2, Th, Tmed11, Tmem151b, Tnr, Tox, Trap1a, Trmt9b, Try5, Tspan2, Tubb4a, Ucn3, Ugt2b34, Unc5c, Vipr1, Vsnl1, Zfp185, Zg16,
Zim1

Set: Ppard KO mouse GSE16048 sample 81
Study: GSE16048
